Gene set: GRB2
Species: Homo sapiens
Database: Harmonizome dataset LINCS L1000 CMAP CRISPR Knockout Consensus Signatures
Description: growth factor receptor-bound protein 2. The protein encoded by this gene binds the epidermal growth factor receptor and contains one SH2 domain and two SH3 domains. Its two SH3 domains direct complex formation with proline-rich regions of other proteins, and its SH2 domain binds tyrosine phosphorylated sequences. This gene is similar to the Sem5 gene of C.elegans, which is involved in the signal transduction pathway. Two alternatively spliced transcript variants encoding different isoforms have been found for this gene. [provided by RefSeq, Jul 2008] (NCBI Entrez Gene Database, 2885)
Link: https://ncbi.nlm.nih.gov/gene/2885
Set type: gene perturbation
Association: gene-gene associations by differential expression of gene A following perturbation of gene B
Measurement: gene expression by L1000 assay

Increased expression (250):
HSPA1A, ASS1, SSBP2, PTGS2, ADIRF, KRT19, ARHGAP29, NUPR1, POSTN, MGP, CFB, PROM1, CYP1B1, MX1, GPNMB, HERPUD1, NT5E, AHR, G0S2, AKR1C2, ASAP2, LMO2, MXRA5, FHL1, IL1R1,
RTN2, IFI6, ALDH1A3, ISLR, GPRC5A, EFEMP1, MFAP5, ACKR3, TSPYL5, LGALS1, ATF3, FN1, CLEC3B, BEX4, PTGER4, PLAAT3, FRMD4B, ANPEP, COL5A2, COL15A1, CTSK, TGFBI, CYP4B1, SYNE3, LAMB1,
CCL20, IFI27, NDRG1, ANXA1, LIMCH1, FABP4, TPPP3, CXCL8, FTH1, GSN, TPBG, CTSH, CP, TUFT1, IL6, CALB1, AKR1C1, OSR2, PTK2, PPP1R3C, FILIP1L, ITIH5, TBC1D9, C3, KRT7,
MT1M, MKNK2, STC1, AZGP1, KRT23, AKAP12, LAMB3, THBS2, SPRED2, AEBP1, NID2, ZNF706, SPINT1, AGR2, SFRP1, CPE, SP100, CDKN1A, BIK, SLC2A10, SLC24A3, RAB9A, CRYAB, INSR, PFDN4,
AREG, FABP5, HSPA6, PLAU, DPT, CMAHP, RARRES1, SSPN, SAT1, SGK1, CDCP1, DEFB1, TMBIM1, MECOM, GSTP1, CFH, COL14A1, OSBPL2, OLFML2A, HMOX1, STAP2, OGN, SPOCK1, PSAP, DPYSL2,
CEBPB, GPX2, HMGCS1, YPEL5, DCN, SQLE, TIPARP, INAVA, GAS7, LIMK2, KLHL24, FXR1, SDC4, SCUBE2, FADS3, ECM2, FBLN1, COL3A1, SGCE, PRNP, EPCAM, SEMA3C, CLDN7, IGSF3, CHST15,
CSTA, SOX4, PCOLCE, ISG15, IER5, CEBPG, ACSL3, HSPB1, PTGIS, PRSS8, XPNPEP1, ITGAV, PELI1, ASPN, MTUS1, CALCOCO2, PDGFRL, ANK2, DKK1, COL6A3, IGF1R, ZBTB10, TFPI2, JMJD1C, ZNF423,
MAFB, ZFPM2, CAB39, FXYD3, IGFBP5, AKR1C3, TSPAN1, RIN2, PPP1R7, SLC38A1, TSPO, GAS6, ATP2B1, ARHGEF7, S100A10, SCPEP1, SLC39A4, HECA, COX7A1, HEBP2, SLC18A1, MVP, CYRIA, FBN1, VCAN,
NUAK1, PLAT, KLF4, MYOF, ANXA2P2, SIRPA, PER2, DES, DTX4, BST2, PAN2, PALLD, KCTD12, MBNL2, RNF103, INHBA, ARMCX1, THBS4, RRBP1, EGFL6, KDM6A, ECM1, EFNA1, OLFML3, EPS8L1,
MIR22HG, ADAMTS5, IFIT1, ANXA2, MN1, PLXNB2, PLAAT4, HDLBP, EFHD1, NEU1, CCNG2, MB, TIMP2, ADGRL4, CD44, FADS1, XAF1, PLCB1, STC2, C14orf132, THBS1, DEPTOR, SNAI2, ADGRG2, THBD

Decreased expression (249):
WDR7, WASHC4, ARG1, KRT1, COPS7A, SIRT3, ECI2, DNAJA3, JCHAIN, S100A12, KIF20A, ADAT1, ATP6V1D, DCXR, CCNA2, FBXO11, ATP8A1, HP, MAP7, BANK1, PLP1, BIRC5, NRGN, AKAP7, SFTPA2,
SNCA, CPS1, FCN1, PTPRZ1, CST7, HBD, GALNT1, RXYLT1, PHB2, GPM6A, TPI1, QDPR, CEACAM8, TARP, NUSAP1, PRTN3, VSNL1, DEFA4, EIF1AY, GJA1, F12, PSMD10, PLK1, TMEM158, MYBL1,
POLE2, GAL, AHSP, SERPINA1, DIRAS3, PLPP3, PTCH1, ITK, CDC20, PMP2, FOXM1, L1TD1, DSG1, ALAS2, KDM5D, BEX3, EPB42, SELL, SLC4A1, BAALC, SPINK5, CDCA3, HOPX, ADH5, DCK,
APEX1, GSTA1, BPI, FASN, CD59, MAT2B, GPR171, SLC17A3, CLCA1, CLCN3, DUSP2, TXNL1, PRF1, GRIA2, MARCKSL1, AZU1, SRP72, CCT5, ALG8, ARHGDIA, TMEM38B, POLR3G, GSAP, DLEU1, FABP7,
IMPA2, KRT6A, DLGAP5, SALL1, PRKACB, HMBS, THAP12, MS4A3, RRP15, NANOG, IL2RB, GLRX5, CD320, NEK2, CHKB, LY6D, PCK1, ADGRL3, KIF4A, IKBKE, PITX3, IL7R, NOC3L, NFATC3, KRAS,
OTULINL, NES, SFTPB, ALDH5A1, HPF1, LTF, PCSK1, HOXB6, CHPT1, WFDC1, LSM2, SERPINB3, MAP2K6, NR5A1, MMP8, DMTN, LMNB1, FXN, HAUS4, FOXG1, APOBEC3A, ENO2, PUF60, ITIH2, ELANE,
HAL, RPP40, SERPINB4, FCMR, NEFM, PAK1, KRT16, TYRP1, SPOCK2, PPBP, NEIL3, ANP32E, DSC1, DLL3, MED22, ADGRE1, CYP3A4, CTNNAL1, LORICRIN, IL18RAP, PRPS1, COMMD10, MCM5, MRPS2, TLK2,
NCAN, UBE2N, NME1, TOP2A, TMEM14A, NHERF1, KLRB1, MCM2, MRPS27, ADISSP, TMEM14B, LRRC31, GNLY, MRPS7, EPAS1, RCHY1, CAPZB, SPCS3, ETNPPL, ZNF274, SULT2A1, SERPINB5, CCR7, NME4, ALG6,
EIF2AK2, MUC5B, NLE1, PIMREG, RUFY3, C6, HPR, CLNS1A, SRM, FARSA, OAZ2, SMYD2, SET, OXA1L, RGS4, MRPL39, PIP4K2A, UNG, TRIM58, UGT2A3, SLC2A3, SFTPD, SLC6A8, MYT1L, ORM1,
FKBP11, DLK1, GRWD1, VTI1B, SLC10A1, SLC47A1, GYS2, TIMM8A, PAICS, CRCT1, SNHG20, CALML5, ABCE1, SLCO1B3, USP5, LRRN3, PMEL, SLC25A37, CFHR4, RANBP1, KRT10, LAIR2, FOCAD, CPB2
